Organism: Homo sapiens
Source: Harmonizome dataset LINCS L1000 CMAP Chemical Perturbation Consensus Signatures
Set type: small molecule perturbation
Association: gene-small molecule associations by differential expression of gene following small molecule perturbation
Measurement: gene expression by L1000 assay

Increased expression (259):
CHRNB1, LRRC42, SACK1E, DNAJC22, GADD45G, PRELID3A, FER, ANKRD1, RPL27, NMB, RPL9, RAB11FIP1, ATF3, UBE2V1, RFC2, SLC17A5, VILL, TFDP2, COQ3, PDK1, PDIA5, CAMKMT, SCAND2P, LRRN3, TSLIG2,
LIAS, COMMD3, VAMP8, SLC9D1, MYL7, PHYHIP, POM121, CDKN1C, WDR48, MARCHF2, ABAT, CDKN2B, OSTF1, MXI1, TSPAN31, CTSS, THAP3, SLC50A1, VPS26C, CD177, BAG1, KRCC1, KCNIP2, DNASE2, CLDN18,
B3GNT3, ZBTB25, AMDHD2, GMCL1, CRYZL1, PTCRA, STX7, CREM, SST, TPPP, SH3GLB1, IRAK4, AGK, RAB32, OPTN, RSU1, RRAS, CRLF1, NFKBIA, ADPRM, MR1, TFF2, IER3IP1, DSTN, TSPAN3,
PDE1B, TRMO, EAPP, MVD, POF1B, SIT1, CLDN15, LMBRD1, SEC61A2, PDIA2, RPL23A, HILPDA, CYP20A1, APOO, AP1S2, CETN2, GUF1, P2RX4, CHRNA3, SULT1A1, CHMP1B, TMBIM1, AGTPBP1, MYH6, SLC18A3,
CYBRD1, ELP3, COPZ2, CD1B, ARFIP2, NSUN3, THUMPD2, NUBPL, DUSP14, FAM107A, CDK5, STX12, PALLD, RNF141, RPS13, PJA1, HACD1, ZNF576, SLC4A4, NPAS1, GSN, CLN5, PDSS1, DNAJC1, UEVLD,
RHEBP1, SRP14, RPL41, NFKBIE, PRKRA, H2AZ2, PPID, CHI3L2, PDLIM1, NDUFAF1, GSDMD, KDELR3, CCNH, TULP1, PYY, YIPF5, SELENOW, GDPD2, CCDC92, SNN, RPL31, RAB4A, LRRC1, PGGT1B, MBD5,
TOP6BL, ACOT9, ACYP2, SLC7A6, HS1BP3, NOS3, FGF6, ZNF556, ZNF428, LRRC23, SPACA9, BCL2L11, MYBPC3, AVPI1, COQ10B, RPS14, PHYH, RFX2, GPR135, TWF2, INTS12, SRR, IL3RA, CRYL1, TCP11L1,
ADCY2, WNT8B, ANKRD26, CD55, ABHD17B, MAFF, MRPS18A, LRRFIP2, PLXNA3, STK38L, DIO3, S100A4, PDE6D, METRN, MRAS, CCRL2, NHEJ1, MEF2A, ROM1, PFKFB2, MXD1, STON1, GINS4, SOX2, LMX1B,
PRCP, RPS27, TAF6L, PSD, AKR1A1, PLP1, TRIP4, PLCH2, CCS, GUCA1B, KLF3, FIG4, MOAP1, RPL39L, HOXB13, IL10RB, TTC39A, HDHD3, GALNT12, MXD4, GAST, CRELD1, EIPR1, VIPR2, LGI2,
RAB20, BTNL3, CHPF, COCH, PDIA4, CFLAR, WHR1, BTNL8, RAB4B, OSGIN1, PLEKHA1, BDH2, MRPS10, RAB40C, BSPRY, CYP4F12, ZNF394, CCK, CYP46A1, PTENP1, KCNA4, RAPGEFL1, YAF2, CRIPT, LCMT1,
ATG5, CYB5B, NUPR1, CDK20, OSBPL9, ABITRAM, MANF, MTRF1, EXOG

Decreased expression (291):
SUPT16H USP22 HS3ST3A1 MMP27 FGF4 SNX19 RAC1 BCOR ARID1A SETD1B BRD4 DNMT3B PSME3 CSE1L TMEM39B EIF3B FOXM1 FAF2 RPRD2 GTSE1 MED13 RAD54L2 PPP4R1 DDX41 SF3B4
GDF3 HELZ RIPOR2 PRKAR1A TTI1 FEN1 LPAL2 PRCC DPPA4 NUP50 LINC00588 NPVF ARIH2 GRM7 DKC1 MMP2 AREL1 LATS1 DGCR8 PI4KB DENR MRM2 TYMS G3BP1 RASA1
CDC42EP3 AP2M1 NID1 KLHL29 CCDC198 EVC MECP2 HNRNPH1 TNIP3 GABRA4 GGA3 KIF13A CCNF NOL9 ATMIN PRRC2C ZMPSTE24 NANOG GBF1 STAU1 GSE1 SF3A3 YLPM1 OTUD4 CDK13
RBL2 ICE1 LECT2 CTCF PARP1 H2BC12 CYP3A7 ZNF268 CUL5 SLCO1B1 USP10 L1TD1 SMARCC2 NPLOC4 HNRNPA2B1 CHD4 FOXN2 RAD21 ARHGEF12 SLAMF1 EPB41L2 DROSHA USP21 ATP5ME CREBBP
UBE2C SFPQ AP5M1 SIGLEC1 UBR4 ZNF217 PDZRN4 TAF4 DALRD3 BTBD18 EIF3D RBM26 PRPF3 USP48 RBPMS CCDC47 CNOT6 PA2G4 MORC2 MAP3K9 KPNA2 ZNF208 SF3A2 RBM25 CBX3
CAMK1G DEPDC1 GRM8 ZNF146 CBX5 LPA USP12P1 NUP153 CHD2 MAML1 PLXNA1 KMT2A NOC2L PCDH11X IFNA1 LPCAT1 SPOCK1 PRR14L CELF1 CKAP5 CHD8 MED15 RPL23AP32 KMT2B PSG3
ZCCHC14 ZBTB38 COL1A1 S100PBP LUC7L3 IRAK3 TERF1 SPEN STAG2 TACC3 TOP2A RNF216 HNRNPM PTBP1 NHLRC2 POLR1B ZNF318 GOLGA8H CRHBP RNPEP MAT2A H2AX TRPV5 SEC14L1P1 SLCO1B3
ZCCHC2 UBE2Z TRIM45 BRD1 SPTLC3 POU5F1B IFNA21 MAP3K4 CDCA8 ALDH8A1 ZMYM2 ZNF410 FAM193A FOXI1 ZNF492 ADGRL2 SRRT AMMECR1 FSCN3 NFS1 AVL9 RECK TBK1 MYRIP PRRC2A
ADH6 INTS15 TUG1 XAF1 AMOTL2 SMC3 PSG9 TSPAN5 ZNF257 GRM5 RNF43 TULP2 MSH6 PPP2R3A ANGPTL3 TANC2 CENPF UQCRB POU2F1 HGS PTPN13 INTS1 ADAR KRTAP5-9 COL4A3
TBCD COL6A3 CSNK2B RNPS1 BPTF ASIC2 ZNF148 FGF12 ASCL3 GOLGA8A SLC2A2 CROCCP3 TXLNA MXRA5 OXTR HNRNPU MMP7 CAPZA1 ZNF500 ZEB2 RFX7 WWC3 ITIH3 DAZL EDC4
CHERP FCN2 GSK3A SPG7 SPP2 EXO5 CCNI PIK3CD CHST4 CYP39A1 CFAP68 MYO1F PPP4R2 SLITRK3 REST HMGB3 U2AF2 POLR2A PPP1R10 TRIM10 SRSF11 DGS2 KNL1 ADAMTS9 FAM168A
USP32P2 TROAP TSBP1 MAPK1IP1L CNNM3 GON4L DIAPH3 OR2J3 IL3 HERC4 KIAA1549L DPYD CIT MTOR PRRC2B KIRREL1

Gene list: BRD-K16331797
